Silenced gene: CERK
Species: Homo sapiens
Database: CM4AI KOLF21J CRISPRi Gene Perturbation Atlas, Harmonizome

Up-regulated genes (282):
HDC, TPBGL, RSAD2, MED11, COL10A1, ATP13A5, HTR3B, CYP21A2, TEX29, BAIAP2L2, MAGEA10, KLRK1, MPL, RHEB, WDR38, GBF1, FUT5, CCDC9B, DNAH8, HBD, TMDD1, COXFA4L2, PCOLCE2, CFP, OR13A1,
MUC6, ADRA1B, NSUN5, LRG1, DMRTA1, NPBWR1, BTBD19, NPHS2, BMX, UBE2NL, SFRP4, SLC3A1, OCSTAMP, CHEK1, RBM15B, ADIG, DCP1B, RPL3L, TMED8, L1TD1, RIIAD1, KIF12, HYAL4, SPEGNB, CNN1,
MAB21L3, BEX4, CHEK2, PDE1B, TRPV3, NPIPB9, ANKRD55, STOML2, ZNF475, ACTC1, PKDREJ, NOMO1, ALLC, PRKG2, NRROS, NRF1, CLEC5A, PIWIL1, GALNT16, CIROP, SLC2A5, CSAG1, MAL, GLYATL1B, MUC22,
COMTD1, CST7, PGS1, BOD1, POU2AF1, FOLR1, BDKRB1, PLGLB2, GRIK2, EBLN1, KLHL30, INHBB, MICU2, PPP1R14D, CD27, DEF8, ADGRG1, MAGED4, SLC36A3, OR52P1, LGALS3, P2RX4, SEPTIN3, OR51B5, SLC5A7,
VEGFD, NWD2, SGSH, ASGR2, FCHO2, SEPTIN12, DNASE2B, PTGS1, TRARG1, SRI, ZP2, PLAAT4, GRAPL, LRRC25, HMX3, FUT1, TRIM50, GPR132, CTSB, IRAK4, TCF21, KCNV1, ZSWIM2, RPGRIP1, ENAH,
HAMP, AKIP1, PAK4, GUCY2F, OR13G1, SCG2, MCHR1, EVPLL, ID1, ADD3, CPLX2, BAAT, SPRR2A, H2AC1, CTRB2, NOG, SKIDA1, TULP1, C2CD2L, TNFSF15, TH, IFIT2, PDLIM2, TRIM15, PCDHA7,
GLP1R, IL1RN, ADAM29, AVPI1, LOC124903372, CA13, ZNF341, PCDHA13, COX7B2, PLA1A, TLL1, OR6B1, CD226, INHBC, BSG, TNNI1, TMEM225, PCDHAC2, FAM9B, MAPK15, OR52K1, S100P, NR5A1, OLIG3, PPP1R3A,
TLR6, CIROZ, STT3B, GRXCR2, MEIG1, CARD18, CHIT1, ITGA2B, SFTPB, ZC2HC1B, ADAM2, CARS2, PDYN, NXF3, NPAP1, SPATA31G1, AOAH, PEG10, CD79A, OAZ3, LPA, CCL5, RGS13, ZBED3, CLRN1,
MDFIC2, ZNF18, MAB21L2, SQSTM1, TAS1R2, LRRK2, SKIC3, KRIT1, RWDD3, MB, FBXW9, APOBEC2, PRLHR, TPRX1, PRSS56, GCC2, LCN15, SEC24B, MS4A1, TNFSF8, ETAA1, MLC1, MAGEB2, MRPS7, PRDM13,
SFTA2, TSSK4, DMRT2, ILF2, MAP1B, OR5V1, EIF4E1B, TIPRL, APOL4, P4HA1, DUSP29, MUC5AC, USP17L7, IARS1, SLC22A11, SIGLEC7, INTS6L, ANXA2R, WFDC6, SPDYE12, PGR, MYF6, NLRC5, SRSF6, SERPINA11,
KCNE4, PCDHGA3, CCR4, GOLGA6L7, GAS2L2, C1QL1, FNDC9, RAD54B, FAM90A11, PKP2, TDRD15, TRMT6, TEX13B, DKK2, DLST, APOL5, SAPCD1, CITED4, C19orf67, ASCL1, PPWD1, DNAJB13, SHBG, ROPN1L, VXN,
PMIS2, P2RX3, SGK3, NRN1, FAM186A, ADGRE1, TAB1
